Gene list: AROCLOR-1016
Species: Homo sapiens
Database: Enrichr library LINCS L1000 Chem Pert Consensus Sigs
Set type: genes differentially expressed after treatment with a drug or compound
Resource: https://maayanlab.cloud/sigcom-lincs/#/Download

Up-regulated or higher (245):
AMMECR1, ARHGEF3, SOD1, DSP, IFIT1, SSR2, MATN2, PDZD2, UVRAG, RGS4, KLF6, HAVCR1, INPP4B, AHNAK, KHDRBS3, KIF20A, MAP3K5, KAZN, CACNA2D3, CDC25C, YAP1, ELF3, NME4, LYST, MCF2L,
STAC, CXCL14, PRSS21, SOX17, NEFM, RNASE2, EXT2, ID4, RUNDC3B, SPOCK2, HDAC9, DHRS3, CASP10, RHEB, EIF5, CX3CL1, OAT, PPOX, OXTR, ADI1, ITCH, CDH2, RNASE3, CXADR, CYCS,
MAGT1, AOC1, CD69, MED1, SLC2A10, SLC16A4, CPE, AKAP12, FYB1, GLIPR1, KLF5, DOK5, MYRF, PRG2, MAGED2, BMP2, C2CD2, DHRS2, GPER1, MT1F, LRRN3, CDKN2C, TMPRSS4, TPD52L1, PRODH,
CA2, FNBP1L, KDM3A, F2RL1, SERINC5, MPPED2, TSPAN1, CYP4B1, MDK, CDC23, IFRD2, MSLN, GAP43, KDM6A, ACKR3, AFP, CFI, GATA6, ADGRG6, FOLR1, TNIK, ATP6V1B1, MAB21L1, TMEM50B, PDZK1,
AK4, MX2, APLP2, CCL2, TRAF4, TCN1, DMD, HLA-DMA, HAPLN1, SPAG5, PDLIM4, TAC1, TDRD7, IFI44, MARCKS, ARHGAP32, IFI44L, LOX, SGK1, PUDP, NELL2, ITGB1BP1, CHMP4A, ESR1, PLPPR4,
TENT5A, TEX2, FBLN5, BRD2, HLA-DQA1, KLK11, DDX21, JUNB, ATP2B1, CANT1, BST2, PHOX2B, RNF144A, IL6R, SELL, AUTS2, NKX3-1, SPON1, HERC5, HLA-DPA1, IL2RG, SST, CCNB1, ADD3, HNRNPH1,
TIAM1, FEZ1, MPZL2, GAB2, OXA1L, ITM2A, PCSK5, KRT14, ZNF586, EEIG1, FAM131A, TCF7, HK2, NDRG1, MT1H, KIF23, GALNT6, NRIP3, TMOD1, PLEKHJ1, PBK, GATA2, CDC42, PENK, GULP1,
MT1X, CRABP2, LSM5, SLC4A4, CSGALNACT1, MT1E, LYN, NDFIP1, LAMP5, NRIP1, FOSL2, NAP1L3, PLAT, BIRC2, REXO5, ANK3, RAPGEF3, TBX3, TMEM123, BEX1, MLLT3, BHLHE41, TUFT1, EPHA3, CANX,
ALDH3B2, UGCG, GSTM3, HOMER1, RAD51AP1, SERTAD2, KLK7, SLC2A3, MOXD1, PXDN, TNFAIP8, PRKCA, TFF1, NSG1, PLP1, BDH2, PEX11A, ACLY, MAST4, MUC16, FGFR4, SHCBP1, PTN, ALOX5AP, EIF1AX,
HSPA12A, CSRP2, STMN2, EFNA1, ZFP36L2, LGALS3BP, GBP2, ADAMTS1, ENC1, PCK1, RBP1, NLGN4X, TRIB2, HSPA9, ATP5MC2, HNRNPA1, HS3ST3A1, CDKN1B, RPS6KC1, TLE4

Down-regulated or lower (248):
ABCC3, ACTA1, ACTG2, ADAMDEC1, ADGRE2, ADGRE5, ADGRG2, AGT, AKR1B10, AKR1C2, AKT1, ALDH1A1, ALDH1A2, ALDH3A1, ANXA2, ANXA4, APBB2, APOD, ASCL1, ASMTL, ATG3, ATP2A2, ATP6V1D, BAG2, BCAT1,
BHMT2, BIK, BSG, C1S, C2CD5, CAPNS1, CASP7, CCDC86, CCL18, CCL19, CCL4, CCL8, CCNF, CD14, CD200, CD209, CD40, CD59, CD72, CD8A, CD9, CD99, CDC20, CDK2AP1, CEACAM5,
CEACAM6, CLMN, CNDP2, COX7A1, CRIP1, CRK, CRNN, CSK, CST1, CUEDC1, CXCL1, CXCL13, CXCL2, CXCL3, CXCL5, CXCL9, CYB5A, CYP26B1, CYP27B1, DBI, DNAJB6, DNM1L, DUSP5, E2F2, EEF1A2,
EFHD1, EIF1AY, EIF2S2, ELF5, ENPP4, ESD, F13A1, FABP4, FABP7, FADS1, FADS2, FASN, FGA, FGB, FGG, FGL1, FILIP1L, FMO3, FOXC1, FTH1, FUCA1, FZD5, G6PD, GC, GNAS,
GOT2, GPATCH8, GPX2, GSPT2, GZMB, HMGB3, HMGCS1, HMGN3, HPGD, HSPA8, HSPH1, HTATIP2, IDI1, IDO1, IFITM3, IGFBP2, IGFBP4, INHBB, IRS2, KCNE4, KCNJ2, KDM5D, KRT18, KRT23, LAMP3,
LRIG1, LTF, MAGED1, MAPK13, MB, ME1, MGP, MMADHC, MMP7, MMP9, MS4A1, MSMO1, MTCL1, MUC5B, MYBPC1, NAMPT, NCF4, NELFCD, NKX2-2, NOTCH1, NOTCH3, NR0B1, NT5E, NUSAP1, OAS1,
OGFRL1, OLFML2B, ORAI3, ORM1, P4HTM, PAPOLA, PAPSS2, PAX5, PCMTD2, PDE4DIP, PDGFC, PDLIM5, PFN2, PLA1A, PLA2G4C, PLAAT3, PLCG2, PLEKHA5, PLXND1, POLR2L, POMP, POU2AF1, PPL, PPP2R5E, PRF1,
PROM1, PSMD14, PTGER3, PTGIS, PTP4A3, PTPRM, PTPRO, QPCT, RAB25, RAP2A, RARRES2, RBM3, RCAN2, RCBTB2, RFTN1, RNASE1, RNASE6, RND3, RRM2, RUBCNL, SASH1, SCD, SCGB1A1, SELENOP, SERPINB9,
SFTPA2, SFTPC, SFTPD, SLC16A6, SLC29A1, SLCO4A1, SMCO4, SOD2, SPARCL1, SPINK1, SRC, STAP1, STIMATE, TACC2, TAX1BP3, TBC1D8, TBP, TCF4, TCF7L1, TCF7L2, TFF3, TGFBI, TGM3, TIMP1, TLR4,
TM6SF1, TMEM131, TMEM158, TNNC1, TPD52, TRIM16, TSPAN4, TSPYL5, TTN, TXNDC9, TXNIP, TYMS, UBAP2L, UCHL1, UGDH, VPREB3, WASF1, WASHC4, WWC3, YBX3, ZKSCAN1, ZMPSTE24, ZNF589
